Set: LJP005 A549 24H-tozasertib-0.12
Species: Homo sapiens
Database: Enrichr library LINCS L1000 Chem Pert
Set type: genes differentially expressed after treatment with a drug or compound
Resource: https://clue.io/

Up-regulated or higher (60):
ALCAM, ALDH5A1, AP2B1, ASS1, ATP1B1, BAX, BMP4, CCL5, CD36, CDH1, CDKN1A, CLU, CPE, CRISPLD2, CX3CL1, CYP4B1, DSP, DUSP1, ENAH, FAS, FDXR, GAS6, GSE1, INHBB, ITGA3,
KCNMA1, KRT8, LGALS3BP, MCL1, MET, MICAL2, MICALL1, MINDY1, MYH9, NAV2, NEBL, NFATC3, NRIP1, PBX3, PCP4, PDGFC, PDZK1IP1, PHLDA1, PODXL, RPS27L, SCNN1A, SDC4, SERPINA1, SERPINE1, SESN1,
SH3BGRL, STK10, TBX2, TFF1, TMT1A, TNFRSF10B, TTC39A, UGDH, UGT2B15, ZMAT3

Down-regulated or lower (53):
- ABCC5 (ATP binding cassette subfamily C member 5)
- ADRB2 (adrenoceptor beta 2)
- ALOX5 (arachidonate 5-lipoxygenase)
- ARHGDIB (Rho GDP dissociation inhibitor beta)
- CD99 (CD99 molecule (Xg blood group))
- CDC25A (cell division cycle 25A)
- CDC45 (cell division cycle 45)
- CENPU (centromere protein U)
- CEP55 (centrosomal protein 55)
- CRIP1 (cysteine rich protein 1)
- CXCR4 (C-X-C motif chemokine receptor 4)
- DBF4 (DBF4-CDC7 kinase regulatory subunit)
- DCK (deoxycytidine kinase)
- E2F8 (E2F transcription factor 8)
- ELANE (elastase, neutrophil expressed)
- ENC1 (ectodermal-neural cortex 1)
- FABP5 (fatty acid binding protein 5)
- FAM111A (FAM111 trypsin like peptidase A)
- FEN1 (flap structure-specific endonuclease 1)
- FGFR3 (fibroblast growth factor receptor 3)
- GALNT6 (polypeptide N-acetylgalactosaminyltransferase 6)
- GALNT7 (polypeptide N-acetylgalactosaminyltransferase 7)
- GAPDH (glyceraldehyde-3-phosphate dehydrogenase)
- HOXC6 (homeobox C6)
- KIF14 (kinesin family member 14)
- KRT13 (keratin 13)
- LEF1 (lymphoid enhancer binding factor 1)
- LPAR1 (lysophosphatidic acid receptor 1)
- LTF (lactotransferrin)
- MAGEB2 (MAGE family member B2)
- MAL (mal, T cell differentiation protein (MAL blood group))
- MCM10 (minichromosome maintenance 10 replication initiation factor)
- MCM6 (minichromosome maintenance complex component 6)
- MELK (maternal embryonic leucine zipper kinase)
- MSMB (microseminoprotein beta)
- MYB (MYB proto-oncogene, transcription factor)
- MYBPC1 (myosin binding protein C1)
- NPY (neuropeptide Y)
- PCLAF (PCNA clamp associated factor)
- PDSS1 (decaprenyl diphosphate synthase subunit 1)
- PITX1 (paired like homeodomain 1)
- PMP22 (peripheral myelin protein 22)
- POLE2 (DNA polymerase epsilon 2, accessory subunit)
- PRKAR2B (protein kinase cAMP-dependent type II regulatory subunit beta)
- RFC3 (replication factor C subunit 3)
- RPA2 (replication protein A2)
- S100A9 (S100 calcium binding protein A9)
- SPRR3 (small proline rich protein 3)
- STEAP1 (STEAP family member 1)
- TCF4 (transcription factor 4)
- TSPAN8 (tetraspanin 8)
- ZBTB18 (zinc finger and BTB domain containing 18)
- ZNF107 (zinc finger protein 107)
